Organism: Homo sapiens
Source: Harmonizome dataset Tahoe Therapeutics Tahoe 100M Perturbation Atlas
Set type: drug perturbation
Association: gene-drug perturbation associations by differential expression of gene following drug perturbation
Measurement: gene expression by RNA-seq

Increased expression (100):
- HSP90AA1 (heat shock protein 90 alpha family class A member 1)
- HSP90AB1 (heat shock protein 90 alpha family class B member 1)
- FTL (ferritin light chain)
- ERRFI1 (ERBB receptor feedback inhibitor 1)
- HSPD1 (heat shock protein family D (Hsp60) member 1)
- MT2A (metallothionein 2A)
- HSPH1 (heat shock protein family H (Hsp110) member 1)
- PSD3 (pleckstrin and Sec7 domain containing 3)
- HSPA8 (heat shock protein family A (Hsp70) member 8)
- UBC (ubiquitin C)
- LDHA (lactate dehydrogenase A)
- RPS12 (ribosomal protein S12)
- DNAJA1 (DnaJ heat shock protein family (Hsp40) member A1)
- DNAJB1 (DnaJ heat shock protein family (Hsp40) member B1)
- SQSTM1 (sequestosome 1)
- RGS4 (regulator of G protein signaling 4)
- PLEC (plectin)
- BIRC3 (baculoviral IAP repeat containing 3)
- IFIT3 (interferon induced protein with tetratricopeptide repeats 3)
- KRT18 (keratin 18)
- PPP1R15A (protein phosphatase 1 regulatory subunit 15A)
- TXNRD1 (thioredoxin reductase 1)
- EREG (epiregulin)
- ZSWIM6 (zinc finger SWIM-type containing 6)
- PLK2 (polo like kinase 2)
- ASAP2 (ArfGAP with SH3 domain, ankyrin repeat and PH domain 2)
- RPL12 (ribosomal protein L12)
- SOD2 (superoxide dismutase 2)
- ZBTB38 (zinc finger and BTB domain containing 38)
- DNER (delta/notch like EGF repeat containing)
- ENO1 (enolase 1)
- CCDC200 (coiled-coil domain containing 200)
- GNGT1 (G protein subunit gamma transducin 1)
- BCAR3 (BCAR3 adaptor protein, NSP family member)
- TPM3 (tropomyosin 3)
- LOC112694756 (uncharaterized LOC112694756)
- MT1E (metallothionein 1E)
- EEF1G (eukaryotic translation elongation factor 1 gamma)
- MYH9 (myosin heavy chain 9)
- NIBAN2 (niban apoptosis regulator 2)
- BNIP3L (BCL2 interacting protein 3 like)
- RPS4X (ribosomal protein S4 X-linked)
- PARP14 (poly(ADP-ribose) polymerase family member 14)
- RPL3 (ribosomal protein L3)
- DNTTIP2 (deoxynucleotidyltransferase terminal interacting protein 2)
- BZW1 (basic leucine zipper and W2 domains 1)
- KCNMA1 (potassium calcium-activated channel subfamily M alpha 1)
- RPS18 (ribosomal protein S18)
- IRF2BP2 (interferon regulatory factor 2 binding protein 2)
- EIF4G1 (eukaryotic translation initiation factor 4 gamma 1)
- TMSB4X (thymosin beta 4 X-linked)
- IFIT1 (interferon induced protein with tetratricopeptide repeats 1)
- CXCL8 (C-X-C motif chemokine ligand 8)
- HSPA1A (heat shock protein family A (Hsp70) member 1A)
- MB21D2 (Mab-21 domain containing 2)
- SERPINA3 (serpin family A member 3)
- RPL35 (ribosomal protein L35)
- RPS17 (ribosomal protein S17)
- CLIP1 (CAP-Gly domain containing linker protein 1)
- RPL11 (ribosomal protein L11)
- B2M (beta-2-microglobulin)
- SVIL (supervillin)
- ASAP1 (ArfGAP with SH3 domain, ankyrin repeat and PH domain 1)
- TRIO (trio Rho guanine nucleotide exchange factor)
- CAPN2 (calpain 2)
- TPI1 (triosephosphate isomerase 1)
- RACK1 (receptor for activated C kinase 1)
- EIF4A2 (eukaryotic translation initiation factor 4A2)
- ST13 (ST13 Hsp70 interacting protein)
- TPT1 (tumor protein, translationally-controlled 1)
- HPCAL1 (hippocalcin like 1)
- AEBP2 (AE binding protein 2)
- CFLAR (CASP8 and FADD like apoptosis regulator)
- EMP1 (epithelial membrane protein 1)
- JUN (Jun proto-oncogene, AP-1 transcription factor subunit)
- PRNP (prion protein (Kanno blood group))
- BAG3 (BAG cochaperone 3)
- IQCJ-SCHIP1 (IQCJ-SCHIP1 readthrough)
- PSMD1 (proteasome 26S subunit, non-ATPase 1)
- UBB (ubiquitin B)
- SOD1 (superoxide dismutase 1)
- PRELID2 (PRELI domain containing 2)
- HOMER1 (homer scaffold protein 1)
- ABTB2 (ankyrin repeat and BTB domain containing 2)
- IFI6 (interferon alpha inducible protein 6)
- DOCK1 (dedicator of cytokinesis 1)
- RCAN1 (regulator of calcineurin 1)
- TNFAIP2 (TNF alpha induced protein 2)
- DNTTIP1 (deoxynucleotidyltransferase terminal interacting protein 1)
- STAT1 (signal transducer and activator of transcription 1)
- RPL27 (ribosomal protein L27)
- EEF1A1 (eukaryotic translation elongation factor 1 alpha 1)
- AP2M1 (adaptor related protein complex 2 subunit mu 1)
- DDX5 (DEAD-box helicase 5)
- SPTAN1 (spectrin alpha, non-erythrocytic 1)
- PSMA7 (proteasome 20S subunit alpha 7)
- SF3B6 (splicing factor 3b subunit 6)
- SON (SON DNA and RNA binding protein)
- LOXL2 (lysyl oxidase like 2)
- NIBAN1 (niban apoptosis regulator 1)

Decreased expression (100):
- GAPDH (glyceraldehyde-3-phosphate dehydrogenase)
- PTMA (prothymosin alpha)
- VIM (vimentin)
- NFAT5 (nuclear factor of activated T cells 5)
- POTEF (POTE ankyrin domain family member F)
- PABPC1 (poly(A) binding protein cytoplasmic 1)
- TMSB10 (thymosin beta 10)
- GPRC5A (G protein-coupled receptor class C group 5 member A)
- ERO1A (endoplasmic reticulum oxidoreductase 1 alpha)
- SEMA3A (semaphorin 3A)
- ACTG1 (actin gamma 1)
- CENPF (centromere protein F)
- CD44 (CD44 molecule (IN blood group))
- HSP90B1 (heat shock protein 90 beta family member 1)
- WSB1 (WD repeat and SOCS box containing 1)
- SLC38A2 (solute carrier family 38 member 2)
- DLG1 (discs large MAGUK scaffold protein 1)
- RASSF8 (Ras association domain family member 8)
- KHDRBS1 (KH RNA binding domain containing, signal transduction associated 1)
- RPS6 (ribosomal protein S6)
- P4HB (prolyl 4-hydroxylase subunit beta)
- SRGAP1 (SLIT-ROBO Rho GTPase activating protein 1)
- TOP2A (DNA topoisomerase II alpha)
- ENO2 (enolase 2)
- HSPA5 (heat shock protein family A (Hsp70) member 5)
- PPP2R2A (protein phosphatase 2 regulatory subunit Balpha)
- RTN4 (reticulon 4)
- GARS1 (glycyl-tRNA synthetase 1)
- ZNF292 (zinc finger protein 292)
- HMGA1 (high mobility group AT-hook 1)
- PIAS2 (protein inhibitor of activated STAT 2)
- RAB7A (RAB7A, member RAS oncogene family)
- KMT2E (lysine methyltransferase 2E (inactive))
- TOP1 (DNA topoisomerase I)
- MAP1LC3B (microtubule associated protein 1 light chain 3 beta)
- PNISR (PNN interacting serine and arginine rich protein)
- FBXO11 (F-box protein 11)
- MLLT10 (MLLT10 histone lysine methyltransferase DOT1L cofactor)
- SRPK2 (SRSF protein kinase 2)
- TSC22D1 (TSC22 domain family member 1)
- WARS1 (tryptophanyl-tRNA synthetase 1)
- ASH1L (ASH1 like histone lysine methyltransferase)
- THOC2 (THO complex subunit 2)
- ZMYND8 (zinc finger MYND-type containing 8)
- HSPA9 (heat shock protein family A (Hsp70) member 9)
- BIRC6 (baculoviral IAP repeat containing 6)
- FMNL2 (formin like 2)
- SLC4A7 (solute carrier family 4 member 7)
- BRWD1 (bromodomain and WD repeat domain containing 1)
- ANKRD12 (ankyrin repeat domain 12)
- MKI67 (marker of proliferation Ki-67)
- FTH1 (ferritin heavy chain 1)
- TANC2 (tetratricopeptide repeat, ankyrin repeat and coiled-coil containing 2)
- KPNB1 (karyopherin subunit beta 1)
- WASF2 (WASP family member 2)
- EZR (ezrin)
- EHBP1 (EH domain binding protein 1)
- CELF1 (CUGBP Elav-like family member 1)
- SERPINE1 (serpin family E member 1)
- ITGB1 (integrin subunit beta 1)
- NUP58 (nucleoporin 58)
- LRRFIP1 (LRR binding FLII interacting protein 1)
- ARID4B (AT-rich interaction domain 4B)
- NPEPPS (aminopeptidase puromycin sensitive)
- NAMPT (nicotinamide phosphoribosyltransferase)
- RBM39 (RNA binding motif protein 39)
- SCD (stearoyl-CoA desaturase)
- PIK3C2A (phosphatidylinositol-4-phosphate 3-kinase catalytic subunit type 2 alpha)
- AMBRA1 (autophagy and beclin 1 regulator 1)
- BRD4 (bromodomain containing 4)
- TRA2A (transformer 2 alpha homolog)
- TMEM123 (transmembrane protein 123)
- SMC4 (structural maintenance of chromosomes 4)
- KMT2C (lysine methyltransferase 2C)
- EGR1 (early growth response 1)
- GCNT2 (glucosaminyl (N-acetyl) transferase 2 (I blood group))
- RAI1 (retinoic acid induced 1)
- ATRX (ATRX chromatin remodeler)
- ZFP36L1 (ZFP36 like 1 zinc finger CCCH-type)
- GOLGA4 (golgin A4)
- HLA-B (major histocompatibility complex, class I, B)
- JMJD1C (jumonji domain containing 1C)
- MAP4 (microtubule associated protein 4)
- PUM2 (pumilio RNA binding family member 2)
- FOSL1 (FOS like 1, AP-1 transcription factor subunit)
- NUCKS1 (nuclear casein kinase and cyclin dependent kinase substrate 1)
- BABAM2 (BRISC and BRCA1 A complex member 2)
- SETD5 (SET domain containing 5)
- COL5A2 (collagen type V alpha 2 chain)
- SBF2 (SET binding factor 2)
- MINDY2 (MINDY lysine 48 deubiquitinase 2)
- SMURF1 (SMAD specific E3 ubiquitin protein ligase 1)
- XPO1 (exportin 1)
- KDM3A (lysine demethylase 3A)
- CNOT1 (CCR4-NOT transcription complex subunit 1)
- WDR45B (WD repeat domain 45B)
- ANKRD28 (ankyrin repeat domain 28)
- CCNL1 (cyclin L1)
- WAC (WW domain containing adaptor with coiled-coil)
- RCOR1 (REST corepressor 1)

Gene list: AZD2858_MIA PaCa-2
AZD2858 perturbation in MIA PaCa-2 cell line (Tahoe Therapeutics)
